# FK866

Organism: Homo sapiens
Source: Harmonizome dataset DeepCoverMOA Drug Mechanisms of Action
Set type: drug perturbation
Association: gene-small molecule associations by differential expression of gene following small molecule perturbation
Measurement: protein expression by mass spectrometry

High expression (100):
PER2, PPP1R15A, EGR1, TNKS, ABCA13, LIFR, AMOTL1, BLZF1, GALNT11, AMOT, ZNF22, CASC3, HRH1, AMOTL2, HMGCR, BHLHE40, WSB1, RGS19, C9orf40, TRIM23, CFAP418, NFE2L2, GEM, SNX24, RPL26,
NLRC3, CENPL, H1-2, YIF1A, AXIN1, DPY30, NUSAP1, SERF2, RABEP2, BAG4, STC2, OSGIN1, ZDHHC18, PTBP1, RNF146, ENTPD2, NFE2L1, HGH1, HES1, ALG5, SH3BP5, PPP4R4, SATB1, PDSS1, DENND2B,
SPTB, TIMM8B, TTLL4, DUSP4, MYL3, GATC, DNAH2, KRTCAP3, UROS, APOB, CCPG1, JPT1, CDCA3, FOSL2, PLAUR, DIABLO, SQSTM1, SP100, AFF4, DAAM1, IVNS1ABP, C1D, PYROXD1, ARHGAP44, KMT2C,
CCP110, CCNB2, SLC38A2, CNPY2, ADGRF1, PTRHD1, SEPTIN7, CLTA, POLE4, ST7, ATN1, ACTN4, H1-10, OGT, SLC6A17, EREG, RAD51B, TERF1, PEX19, PTMA, CHST7, KIF22, CD58, ITPRIP, MED22

Low expression (97):
WIPI1, AZIN1, TGDS, PHF13, TNFAIP1, ODC1, NIPSNAP3A, GATA6, DHFR, BRD8, ZMYND19, NDE1, HSD11B2, TRNP1, ANKEF1, MKNK2, PRELID1, CCND1, TOB1, CYP24A1, DGKD, LRP10, MIIP, NRIP1, SHC4,
NCOA4, SIRT7, GPRASP2, TENT5A, CDC25B, SPATA2L, TNIP2, BAD, CUL7, TRIM35, IER5, TOB2, KLK6, AEN, CDKN1B, NCKAP5L, DHRSX, EEIG1, EID2, IRAK2, BAHD1, DUSP22, MYL9, ZNF37A, RAPGEF1,
COA5, HAL, OSBPL1A, ZNF580, POF1B, INPP5E, MARCHF7, KLHL21, NKIRAS1, LAMB2, ATF6B, DENND2D, SCNN1A, CRY1, IFFO1, PRAME, GATA2, KANK3, SZT2, ALDH1L1, ZNF770, PTOV1, SNX10, IFFO2, NAA38,
HSPG2, ZNF296, SPIN2B, TOR1AIP2, RNF13, MAGEA6, RER1, AHR, SRGAP3, ALDH1L2, MMADHC, FAM241B, LTAP1, SYTL2, UHMK1, TANK, PLD1, FYTTD1, N4BP2L2, ZBTB5, DHRS1, CPE

Link: https://pubchem.ncbi.nlm.nih.gov/compound/6914657
